# CPC006 PL21 6H-BRD-K28907958-11.1

Organism: Homo sapiens
Source: Enrichr library LINCS L1000 Chem Pert
Set type: genes differentially expressed after treatment with a drug or compound
Resource: https://clue.io/

Up-regulated or higher (76):
- NQO2 (N-ribosyldihydronicotinamide:quinone dehydrogenase 2)
- SLC11A2 (solute carrier family 11 member 2)
- KCNMA1 (potassium calcium-activated channel subfamily M alpha 1)
- BNC2 (basonuclin zinc finger protein 2)
- CRB1 (crumbs cell polarity complex component 1)
- LARP1 (La ribonucleoprotein 1, translational regulator)
- ATXN2L (ataxin 2 like)
- APEH (acylaminoacyl-peptide hydrolase)
- PPP2R5D (protein phosphatase 2 regulatory subunit B'delta)
- ATP2B2 (ATPase plasma membrane Ca2+ transporting 2)
- NBR1 (NBR1 autophagy cargo receptor)
- PPP2R5A (protein phosphatase 2 regulatory subunit B'alpha)
- CD40 (CD40 molecule)
- SSTR3 (somatostatin receptor 3)
- NCR3 (natural cytotoxicity triggering receptor 3)
- CLN5 (CLN5 lysosomal BMP synthase)
- ABHD2 (abhydrolase domain containing 2, acylglycerol lipase)
- ASB4 (ankyrin repeat and SOCS box containing 4)
- GCLC (glutamate-cysteine ligase catalytic subunit)
- KRT16 (keratin 16)
- ITGA2B (integrin subunit alpha 2b)
- ABR (ABR activator of RhoGEF and GTPase)
- H2BC8 (H2B clustered histone 8)
- ARID5B (AT-rich interaction domain 5B)
- SYTL2 (synaptotagmin like 2)
- RAD50 (RAD50 double strand break repair protein)
- RPAP1 (RNA polymerase II associated protein 1)
- MAP2K2 (mitogen-activated protein kinase kinase 2)
- COPS8 (COP9 signalosome subunit 8)
- LINC00115 (long independently transcribed non-coding RNA 115)
- G6PC2 (glucose-6-phosphatase catalytic subunit 2)
- IL16 (interleukin 16)
- SMC1A (structural maintenance of chromosomes 1A)
- FASTKD5 (FASTK mitochondrial RNA regulator 5)
- TRIM13 (tripartite motif containing 13)
- NUDT7 (nudix hydrolase 7)
- ARHGAP12 (Rho GTPase activating protein 12)
- DHRS7 (dehydrogenase/reductase 7)
- B9D2 (B9 domain containing 2)
- CDC20 (cell division cycle 20)
- CACNG4 (calcium voltage-gated channel auxiliary subunit gamma 4)
- NOC2L (NOC2 like nucleolar associated transcriptional repressor)
- ENPP1 (ectonucleotide pyrophosphatase/phosphodiesterase 1)
- IL17RC (interleukin 17 receptor C)
- CDC14B (cell division cycle 14B)
- CACNG5 (calcium voltage-gated channel auxiliary subunit gamma 5)
- IGHMBP2 (immunoglobulin mu DNA binding protein 2)
- TMEM230 (transmembrane protein 230)
- PMVK (phosphomevalonate kinase)
- CHKB (choline kinase beta)
- MEIS3P1 (Meis homeobox 3 pseudogene 1)
- ARHGEF18 (Rho/Rac guanine nucleotide exchange factor 18)
- RAB5A (RAB5A, member RAS oncogene family)
- DDX28 (DEAD-box helicase 28)
- ATXN10 (ataxin 10)
- MT1G (metallothionein 1G)
- MTMR7 (myotubularin related protein 7)
- HNF4A (hepatocyte nuclear factor 4 alpha)
- PLXDC1 (plexin domain containing 1)
- LOC440434
- STK39 (serine/threonine kinase 39)
- AK2 (adenylate kinase 2)
- AGO2 (argonaute RISC catalytic component 2)
- ATG9A (autophagy related 9A)
- CLCNKB (chloride voltage-gated channel Kb)
- ARHGDIA (Rho GDP dissociation inhibitor alpha)
- SHTN1 (shootin 1)
- RAP2A (RAP2A, member of RAS oncogene family)
- TNFRSF25 (TNF receptor superfamily member 25)
- CTRB2 (chymotrypsinogen B2)
- ANXA11 (annexin A11)
- LRRC15 (leucine rich repeat containing 15)
- HLTF (helicase like transcription factor)
- TAF1A (TATA-box binding protein associated factor, RNA polymerase I subunit A)
- NFATC3 (nuclear factor of activated T cells 3)
- CEBPD (CCAAT enhancer binding protein delta)

Down-regulated or lower (73):
FLJ42627, CDKL5, KIFBP, MTFR1, DKC1, GPER1, SMARCC1, TIMM17B, SATB1, TAF6, OXCT1, TFDP1, CRYBB1, ATP5MJ, MYL9, HELZ, KIF22, TNFRSF21, PRR16, CALR, ADCY2, CD226, NABP2, ALX3, GPX1,
FAM162A, LSR, ADGRE5, ITGB5, SKIC2, ATP6V0C, AOAH, COL5A1, CTTN, TRIB3, BRD4, PRAF2, C2CD2, ABCC8, IKBKE, CLN8, ATP9A, MACF1, CTSD, DENND3, GRK3, ACTB, CHPT1, ARL6IP4, AP3D1,
XBP1, CENPC, GM2A, ABCC6, AGK, RAI14, IKBKB, HOXD10, EML3, CD47, ALDOB, APBB2, PSMA7, SMNDC1, KIF20A, DHRS2, DEGS1, HLA-DPA1, STAT5B, DEPDC5, DUSP1, GPATCH3, ICAM1
